Organism: Homo sapiens
Source: Enrichr library LINCS L1000 Chem Pert
Set type: genes differentially expressed after treatment with a drug or compound
Resource: https://clue.io/

Up-regulated or higher (141):
- AASS (aminoadipate-semialdehyde synthase)
- ACTG1 (actin gamma 1)
- ACTL7B (actin like 7B)
- ADCY2 (adenylate cyclase 2)
- ALDOB (aldolase, fructose-bisphosphate B)
- ANKRA2 (ankyrin repeat family A member 2)
- ANP32A (acidic nuclear phosphoprotein 32 family member A)
- AP2S1 (adaptor related protein complex 2 subunit sigma 1)
- AP4E1 (adaptor related protein complex 4 subunit epsilon 1)
- APBB1 (amyloid beta precursor protein binding family B member 1)
- APEH (acylaminoacyl-peptide hydrolase)
- APOB (apolipoprotein B)
- APOE (apolipoprotein E)
- ARHGAP12 (Rho GTPase activating protein 12)
- ARHGAP28 (Rho GTPase activating protein 28)
- ARHGEF3 (Rho guanine nucleotide exchange factor 3)
- ART1 (ADP-ribosyltransferase 1)
- ASRGL1 (asparaginase and isoaspartyl peptidase 1)
- ATF2 (activating transcription factor 2)
- ATF4 (activating transcription factor 4)
- AVEN (apoptosis and caspase activation inhibitor)
- BAP1 (BRCA1 associated deubiquitinase 1)
- BCL2 (BCL2 apoptosis regulator)
- BCLAF1 (BCL2 associated transcription factor 1)
- BOP1 (BOP1 ribosomal biogenesis factor)
- BTF3P11 (basic transcription factor 3 pseudogene 11)
- C11ORF48
- C2 (complement C2)
- C2CD5 (C2 calcium dependent domain containing 5)
- C5 (complement C5)
- CA14 (carbonic anhydrase 14)
- CA3 (carbonic anhydrase 3)
- CACNG4 (calcium voltage-gated channel auxiliary subunit gamma 4)
- CACNG5 (calcium voltage-gated channel auxiliary subunit gamma 5)
- CALM1 (calmodulin 1)
- CAMK1G (calcium/calmodulin dependent protein kinase IG)
- CAPG (capping actin protein, gelsolin like)
- CAPN10 (calpain 10)
- CAT (catalase)
- CBLL1 (Cbl proto-oncogene like 1)
- CBX3 (chromobox 3)
- CCDC22 (CCC complex scaffolding subunit CCDC22)
- CCDC25 (coiled-coil domain containing 25)
- CCL18 (C-C motif chemokine ligand 18)
- CCL25 (C-C motif chemokine ligand 25)
- CCR9 (C-C motif chemokine receptor 9)
- CD244 (CD244 molecule)
- CD40 (CD40 molecule)
- CDC40 (cell division cycle 40)
- CDH3 (cadherin 3)
- CDHR1 (cadherin related family member 1)
- CEP135 (centrosomal protein 135)
- CEP76 (centrosomal protein 76)
- CEP97 (centrosomal protein 97)
- CERS4 (ceramide synthase 4)
- CGGBP1 (CGG triplet repeat binding protein 1)
- CHD8 (chromodomain helicase DNA binding protein 8)
- CHM (CHM Rab escort protein)
- CHRNA4 (cholinergic receptor nicotinic alpha 4 subunit)
- CHRNA9 (cholinergic receptor nicotinic alpha 9 subunit)
- CNPY2 (canopy FGF signaling regulator 2)
- CNPY4 (canopy FGF signaling regulator 4)
- COL19A1 (collagen type XIX alpha 1 chain)
- COL8A2 (collagen type VIII alpha 2 chain)
- COPZ2 (coat protein complex I subunit zeta 2)
- CPD (carboxypeptidase D)
- CROCC (ciliary rootlet coiled-coil, rootletin)
- CTBP2 (C-terminal binding protein 2)
- CYLD (CYLD lysine 63 deubiquitinase)
- CYP2W1 (cytochrome P450 family 2 subfamily W member 1)
- CYP4A11 (cytochrome P450 family 4 subfamily A member 11)
- DCAF10 (DDB1 and CUL4 associated factor 10)
- DCTD (dCMP deaminase)
- DCTN5 (dynactin subunit 5)
- DDB1 (damage specific DNA binding protein 1)
- DGAT1 (diacylglycerol O-acyltransferase 1)
- DHRS12 (dehydrogenase/reductase 12)
- DMP1 (dentin matrix acidic phosphoprotein 1)
- DNAJC22 (DnaJ heat shock protein family (Hsp40) member C22)
- DPYSL3 (dihydropyrimidinase like 3)
- DRD2 (dopamine receptor D2)
- DYNC2LI1 (dynein cytoplasmic 2 light intermediate chain 1)
- EEF1D (eukaryotic translation elongation factor 1 delta)
- EIF5B (eukaryotic translation initiation factor 5B)
- ELAVL1 (ELAV like RNA binding protein 1)
- ENDOU (endonuclease, poly(U) specific)
- EPB41L2 (erythrocyte membrane protein band 4.1 like 2)
- EPHA3 (EPH receptor A3)
- ERAP1 (endoplasmic reticulum aminopeptidase 1)
- ERLIN1 (ER lipid raft associated 1)
- FAM234B (family with sequence similarity 234 member B)
- FBXL12 (F-box and leucine rich repeat protein 12)
- FDFT1 (farnesyl-diphosphate farnesyltransferase 1)
- FGF5 (fibroblast growth factor 5)
- FOXC2 (forkhead box C2)
- GABRB3 (gamma-aminobutyric acid type A receptor subunit beta3)
- GATA3 (GATA binding protein 3)
- GLP2R (glucagon like peptide 2 receptor)
- GRID2 (glutamate ionotropic receptor delta type subunit 2)
- HEY1 (hes related family bHLH transcription factor with YRPW motif 1)
- HLF (HLF transcription factor, PAR bZIP family member)
- HNF4G (hepatocyte nuclear factor 4 gamma)
- HOMER2 (homer scaffold protein 2)
- HSD17B11 (hydroxysteroid 17-beta dehydrogenase 11)
- JPT2 (Jupiter microtubule associated homolog 2)
- JUN (Jun proto-oncogene, AP-1 transcription factor subunit)
- KCNH6 (potassium voltage-gated channel subfamily H member 6)
- KIF5C (kinesin family member 5C)
- LAP3 (leucine aminopeptidase 3)
- LDLRAD4 (low density lipoprotein receptor class A domain containing 4)
- LYRM1 (LYR motif containing 1)
- MAIP1 (matrix AAA peptidase interacting protein 1)
- MIR9-1HG (MIR9-1 host gene)
- MNAT1 (MNAT1 component of CDK activating kinase)
- MPC2 (mitochondrial pyruvate carrier 2)
- NFATC4 (nuclear factor of activated T cells 4)
- NOSIP (nitric oxide synthase interacting protein)
- PAX8 (paired box 8)
- PDIA3 (protein disulfide isomerase family A member 3)
- PMM2 (phosphomannomutase 2)
- PPARG (peroxisome proliferator activated receptor gamma)
- PPP1CC (protein phosphatase 1 catalytic subunit gamma)
- PTK2B (protein tyrosine kinase 2 beta)
- RAC2 (Rac family small GTPase 2)
- RAD51C (RAD51 paralog C)
- RAP1GAP (RAP1 GTPase activating protein)
- RBM15B (RNA binding motif protein 15B)
- SLC27A3 (solute carrier family 27 member 3)
- STX1A (syntaxin 1A)
- SYK (spleen associated tyrosine kinase)
- SYNGR3 (synaptogyrin 3)
- TBL1Y (transducin beta like 1 Y-linked)
- TCERG1 (transcription elongation regulator 1)
- TLCD3A (TLC domain containing 3A)
- TP53 (tumor protein p53)
- TRIM13 (tripartite motif containing 13)
- TSC22D3 (TSC22 domain family member 3)
- UBE2C (ubiquitin conjugating enzyme E2 C)
- UBQLN2 (ubiquilin 2)
- UTP14A (UTP14A small subunit processome component)
- XPNPEP1 (X-prolyl aminopeptidase 1)

Down-regulated or lower (81):
AGGF1, KIR3DL1, PUS7L, CCNC, NRIP3, SGF29, HTR3A, AP1S2, XBP1, H2AC6, GALE, CR2, GJD2, GLRX, NAV2, TAPBPL, PSG3, DNPH1, CPNE6, CHML, CLOCK, KNG1, DNASE2, LDAH, ALDOA,
IL16, CACNB1, FAHD2A, MPP3, BLOC1S1, GCNT3, OR7C1, H2BC8, GABRR2, TUBB6, ITCH, KAZALD1, BZW1, AP1S1, MTCL1, ALDH9A1, KNOP1, ABCC6, NUMA1, KCNK5, RIMBP2, ZNF274, NRSN2, CNOT4, NALF2,
ATP6V1F, EHD2, ARSD, DPY19L2P2, CD24, H2AC4, HESX1, SMYD3, LIG3, ULK2, FBXO7, ETF1, ANK2, PPP2R5D, NFX1, NRTN, COPB2, ASGR1, HLA-DMA, GRIN1, EPB41L1, AOX1, RRN3, CLEC1B, GORASP1,
PSMD10, AKTIP, AURKA, LINC01565, BMAL1, ATP8B2

Set: CPC006 HCC515 6H-curcubitacin i-10.0
